Organism: Homo sapiens
Source: Harmonizome dataset Carcinogenome Chemical Perturbation Carcinogenicity Signatures
Set type: small molecule perturbation
Association: gene-small molecule perturbation associations by differential expression of gene following small molecule perturbation
Measurement: gene expression by L1000 assay

Increased expression (8):
FIS1, FZD1, PROS1, KDM5D, USP9Y, PPARG, EIF1AY, ABHD6

Decreased expression (19):
- HMG20B (high mobility group 20B)
- GDF15 (growth differentiation factor 15)
- ISOC1 (isochorismatase domain containing 1)
- KRT14 (keratin 14)
- MSMO1 (methylsterol monooxygenase 1)
- PPIC (peptidylprolyl isomerase C)
- SMC1A (structural maintenance of chromosomes 1A)
- PUF60 (poly(U) binding splicing factor 60)
- MSN (moesin)
- HMGCS1 (3-hydroxy-3-methylglutaryl-CoA synthase 1)
- ARID4B (AT-rich interaction domain 4B)
- TNIP1 (TNFAIP3 interacting protein 1)
- KIF14 (kinesin family member 14)
- TBPL1 (TATA-box binding protein like 1)
- UQCR10 (ubiquinol-cytochrome c reductase, complex III subunit X)
- RXYLT1 (ribitol xylosyltransferase 1)
- ATP6V1D (ATPase H+ transporting V1 subunit D)
- TRIM37 (tripartite motif containing 37)
- USP9X (ubiquitin specific peptidase 9 X-linked)

Gene list: CRCGN017_MCF10A.WT.HP_24H:K05
glutaraldehyde 32.27 um perturbation at 24 h in MCF10A.WT.HP (Carcinogenome)
